# CPC008 A375 24H-BRD-K00366212-10.0

Organism: Homo sapiens
Source: Enrichr library LINCS L1000 Chem Pert
Set type: genes differentially expressed after treatment with a drug or compound
Resource: https://clue.io/

Up-regulated or higher (59):
- PCMT1 (protein-L-isoaspartate (D-aspartate) O-methyltransferase)
- SPINK2 (serine peptidase inhibitor Kazal type 2)
- MBNL1 (muscleblind like splicing regulator 1)
- BNC2 (basonuclin zinc finger protein 2)
- SRPK3 (SRSF protein kinase 3)
- KNL1 (kinetochore scaffold 1)
- KCNN2 (potassium calcium-activated channel subfamily N member 2)
- CYP2E1 (cytochrome P450 family 2 subfamily E member 1)
- APOBEC3A (apolipoprotein B mRNA editing enzyme catalytic subunit 3A)
- ITGB1 (integrin subunit beta 1)
- PAPPA2 (pappalysin 2)
- TRIM3 (tripartite motif containing 3)
- RPL23AP7 (ribosomal protein L23a pseudogene 7)
- OLFML2B (olfactomedin like 2B)
- DICER1 (dicer 1, ribonuclease III)
- CHCHD7 (coiled-coil-helix-coiled-coil-helix domain containing 7)
- PRY (PTPN13 like Y-linked)
- APEH (acylaminoacyl-peptide hydrolase)
- DUSP26 (dual specificity phosphatase 26)
- SLC30A10 (solute carrier family 30 member 10)
- RNPS1 (RNA binding protein with serine rich domain 1)
- NQO2 (N-ribosyldihydronicotinamide:quinone dehydrogenase 2)
- PPP6R1 (protein phosphatase 6 regulatory subunit 1)
- CD86 (CD86 molecule)
- CACNG4 (calcium voltage-gated channel auxiliary subunit gamma 4)
- SRC (SRC proto-oncogene, non-receptor tyrosine kinase)
- ZFAND5 (zinc finger AN1-type containing 5)
- CLN5 (CLN5 lysosomal BMP synthase)
- TESK1 (testis associated actin remodelling kinase 1)
- RNASEH2A (ribonuclease H2 subunit A)
- NPRL3 (NPR3 like, GATOR1 complex subunit)
- BTBD7 (BTB domain containing 7)
- GAS2 (growth arrest specific 2)
- NRXN2 (neurexin 2)
- CYP1A2 (cytochrome P450 family 1 subfamily A member 2)
- PTPN13 (protein tyrosine phosphatase non-receptor type 13)
- TAF7L (TATA-box binding protein associated factor 7 like)
- CD47 (CD47 molecule)
- NPHS2 (NPHS2 stomatin family member, podocin)
- IMPG1 (interphotoreceptor matrix proteoglycan 1)
- DCUN1D4 (defective in cullin neddylation 1 domain containing 4)
- SLC27A3 (solute carrier family 27 member 3)
- SOD2 (superoxide dismutase 2)
- SLC38A6 (solute carrier family 38 member 6)
- SLC29A1 (solute carrier family 29 member 1 (Augustine blood group))
- C10orf95 (chromosome 10 open reading frame 95)
- CCL19 (C-C motif chemokine ligand 19)
- NRIP3 (nuclear receptor interacting protein 3)
- C1QL1 (complement C1q like 1)
- PLXNB1 (plexin B1)
- C2CD2L (C2CD2 like)
- SMG7-AS1 (SMG7 antisense RNA 1)
- ART3 (ADP-ribosyltransferase 3 (inactive))
- DHRS12 (dehydrogenase/reductase 12)
- SRGN (serglycin)
- SQLE (squalene epoxidase)
- PLSCR2 (phospholipid scramblase 2)
- SLC38A7 (solute carrier family 38 member 7)
- VCL (vinculin)

Down-regulated or lower (141):
- CASP2 (caspase 2)
- LSR (lipolysis stimulated lipoprotein receptor)
- IL27RA (interleukin 27 receptor subunit alpha)
- ANK2 (ankyrin 2)
- PIN1 (peptidylprolyl cis/trans isomerase, NIMA-interacting 1)
- CCL5 (C-C motif chemokine ligand 5)
- KCND3 (potassium voltage-gated channel subfamily D member 3)
- RAB27A (RAB27A, member RAS oncogene family)
- ZNHIT2 (zinc finger HIT-type containing 2)
- KHDC4 (KH domain containing 4, pre-mRNA splicing factor)
- DCAF8 (DDB1 and CUL4 associated factor 8)
- TM4SF1 (transmembrane 4 L six family member 1)
- CHEK1 (checkpoint kinase 1)
- E2F2 (E2F transcription factor 2)
- LIN7A (lin-7 cell polarity scaffold A)
- GABRB3 (gamma-aminobutyric acid type A receptor subunit beta3)
- KARS1 (lysyl-tRNA synthetase 1)
- INPP1 (inositol polyphosphate-1-phosphatase)
- EXTL1 (exostosin like glycosyltransferase 1)
- HMGCR (3-hydroxy-3-methylglutaryl-CoA reductase)
- ADSS2 (adenylosuccinate synthase 2)
- COPS7B (COP9 signalosome subunit 7B)
- COPS8 (COP9 signalosome subunit 8)
- EDEM1 (ER degradation enhancing alpha-mannosidase like protein 1)
- EPS8 (EGFR pathway substrate 8, signaling adaptor)
- CASKIN2 (CASK interacting protein 2)
- GOLGA2 (golgin A2)
- ANXA3 (annexin A3)
- DYNLT3 (dynein light chain Tctex-type 3)
- BOLA1 (bolA family member 1)
- BMAL1 (basic helix-loop-helix ARNT like 1)
- CTSE (cathepsin E)
- APOC4 (apolipoprotein C4)
- LHCGR (luteinizing hormone/choriogonadotropin receptor)
- APOE (apolipoprotein E)
- FAM131B (family with sequence similarity 131 member B)
- ZDHHC6 (zDHHC palmitoyltransferase 6)
- ADM (adrenomedullin)
- GABRG2 (gamma-aminobutyric acid type A receptor subunit gamma2)
- F9 (coagulation factor IX)
- ASPM (assembly factor for spindle microtubules)
- ADAM5 (ADAM metallopeptidase domain 5 (pseudogene))
- GPD2 (glycerol-3-phosphate dehydrogenase 2)
- FBN1 (fibrillin 1)
- CCNL1 (cyclin L1)
- ITGB8 (integrin subunit beta 8)
- CCDC33 (coiled-coil domain containing 33)
- EHMT1 (euchromatic histone lysine methyltransferase 1)
- KBTBD2 (kelch repeat and BTB domain containing 2)
- CALHM2 (calcium homeostasis modulator family member 2)
- ACSBG1 (acyl-CoA synthetase bubblegum family member 1)
- FERMT2 (FERM domain containing kindlin 2)
- ADCY9 (adenylate cyclase 9)
- CREBZF (CREB/ATF bZIP transcription factor)
- INPP4A (inositol polyphosphate-4-phosphatase type I A)
- DYRK1B (dual specificity tyrosine phosphorylation regulated kinase 1B)
- CLDN15 (claudin 15)
- ATF5 (activating transcription factor 5)
- ASH1L (ASH1 like histone lysine methyltransferase)
- PEX11A (peroxisomal biogenesis factor 11 alpha)
- CCDC40 (coiled-coil domain 40 molecular ruler complex subunit)
- AKAP13 (A-kinase anchoring protein 13)
- APPBP2 (amyloid beta precursor protein binding protein 2)
- C1orf35 (chromosome 1 open reading frame 35)
- BACE2 (beta-secretase 2)
- DMWD (DM1 locus, WD repeat containing)
- RAB4A (RAB4A, member RAS oncogene family)
- GAR1 (GAR1 ribonucleoprotein)
- TRAPPC11 (trafficking protein particle complex subunit 11)
- EPAS1 (endothelial PAS domain protein 1)
- ATPAF2 (ATP synthase mitochondrial F1 complex assembly factor 2)
- ALPK1 (alpha kinase 1)
- BMP10 (bone morphogenetic protein 10)
- CHD5 (chromodomain helicase DNA binding protein 5)
- IFI44L (interferon induced protein 44 like)
- IPO9 (importin 9)
- EPOR (erythropoietin receptor)
- ETF1 (eukaryotic translation termination factor 1)
- NPRL3 (NPR3 like, GATOR1 complex subunit)
- METRN (meteorin, glial cell differentiation regulator)
- LOC100508797
- KLF9 (KLF transcription factor 9)
- DCP1A (decapping mRNA 1A)
- USP7 (ubiquitin specific peptidase 7)
- ITCH (itchy E3 ubiquitin protein ligase)
- ATP2B1 (ATPase plasma membrane Ca2+ transporting 1)
- ABR (ABR activator of RhoGEF and GTPase)
- BCKDHB (branched chain keto acid dehydrogenase E1 subunit beta)
- CD7 (CD7 molecule)
- AGPAT1 (1-acylglycerol-3-phosphate O-acyltransferase 1)
- OXA1L (OXA1L mitochondrial inner membrane insertase)
- PMP22 (peripheral myelin protein 22)
- ATP9A (ATPase phospholipid transporting 9A)
- SMC4 (structural maintenance of chromosomes 4)
- BRD3OS (BRD3 opposite strand)
- ALOX5AP (arachidonate 5-lipoxygenase activating protein)
- MTCL1 (microtubule crosslinking factor 1)
- ZNHIT6 (zinc finger HIT-type containing 6)
- CCHCR1 (coiled-coil alpha-helical rod protein 1)
- ACAT2 (acetyl-CoA acetyltransferase 2)
- DENR (density regulated re-initiation and release factor)
- CTNNA1 (catenin alpha 1)
- ARHGAP11A (Rho GTPase activating protein 11A)
- ZNF783 (zinc finger protein 783)
- YME1L1 (YME1 like 1 ATPase)
- DUSP4 (dual specificity phosphatase 4)
- DCPS (decapping enzyme, scavenger)
- BICD2 (BICD cargo adaptor 2)
- ATP6V0C (ATPase H+ transporting V0 subunit c)
- NUP210 (nucleoporin 210)
- PTPN21 (protein tyrosine phosphatase non-receptor type 21)
- GRN (granulin precursor)
- ARHGAP25 (Rho GTPase activating protein 25)
- OPLAH (5-oxoprolinase, ATP-hydrolysing)
- MRPS16 (mitochondrial ribosomal protein S16)
- NPBWR2 (neuropeptides B and W receptor 2)
- CPN2 (carboxypeptidase N subunit 2)
- CISD1 (CDGSH iron sulfur domain 1)
- ARHGEF18 (Rho/Rac guanine nucleotide exchange factor 18)
- DBP (D-box binding PAR bZIP transcription factor)
- MTMR1 (myotubularin related protein 1)
- EYA2 (EYA transcriptional coactivator and phosphatase 2)
- BRCA2 (BRCA2 DNA repair associated)
- EFCAB11 (EF-hand calcium binding domain 11)
- SMARCA4 (SWI/SNF related BAF chromatin remodeling complex subunit ATPase 4)
- ALDH7A1 (aldehyde dehydrogenase 7 family member A1)
- JUN (Jun proto-oncogene, AP-1 transcription factor subunit)
- RRP12 (ribosomal RNA processing 12 homolog)
- SGF29 (SAGA complex associated factor 29)
- NSUN6 (NOP2/Sun RNA methyltransferase 6)
- ANK1 (ankyrin 1)
- RRN3 (RNA polymerase I transcription factor RRN3)
- ARSD (arylsulfatase D)
- GFI1B (growth factor independent 1B transcriptional repressor)
- COASY (Coenzyme A synthase)
- GNE (glucosamine (UDP-N-acetyl)-2-epimerase/N-acetylmannosamine kinase)
- ELAVL1 (ELAV like RNA binding protein 1)
- APBA1 (amyloid beta precursor protein binding family A member 1)
- H2BC8 (H2B clustered histone 8)
- APOD (apolipoprotein D)
- KCNJ13 (potassium inwardly rectifying channel subfamily J member 13)
